# CPC006 PC3 6H-bo2 (inhibits rad51)-40.0

Organism: Homo sapiens
Source: Enrichr library LINCS L1000 Chem Pert
Set type: genes differentially expressed after treatment with a drug or compound
Resource: https://clue.io/

Up-regulated or higher (27):
- ADH5 (alcohol dehydrogenase 5 (class III), chi polypeptide)
- ADRA1A (adrenoceptor alpha 1A)
- ALDH18A1 (aldehyde dehydrogenase 18 family member A1)
- AP3S2 (adaptor related protein complex 3 subunit sigma 2)
- BSPRY (B-box and SPRY domain containing)
- C1QA (complement C1q A chain)
- CA14 (carbonic anhydrase 14)
- CD68 (CD68 molecule)
- CEP97 (centrosomal protein 97)
- DICER1 (dicer 1, ribonuclease III)
- EPS8L1 (EPS8 signaling adaptor L1)
- FASTKD1 (FASTK mitochondrial RNA regulator 1)
- HSP90B1 (heat shock protein 90 beta family member 1)
- HSPH1 (heat shock protein family H (Hsp110) member 1)
- IDUA (alpha-L-iduronidase)
- IGHM (immunoglobulin heavy constant mu)
- IL16 (interleukin 16)
- NR2F6 (nuclear receptor subfamily 2 group F member 6)
- NREP (neuronal regeneration related protein)
- PHGDH (phosphoglycerate dehydrogenase)
- PTK2B (protein tyrosine kinase 2 beta)
- PTPRC (protein tyrosine phosphatase receptor type C)
- RITA1 (RBPJ interacting and tubulin associated 1)
- STUM (stum, mechanosensory transduction mediator homolog)
- TMEM258 (transmembrane protein 258)
- TSR3 (TSR3 ribosome maturation factor)
- ZNF586 (zinc finger protein 586)

Down-regulated or lower (29):
ADM AKIRIN2-AS1 AKTIP ALDH7A1 ARID4B ATF1 BIRC3 BMP7 BZW1 CALM1 CAPNS1 CASP6 CCHCR1 CCL18 CPNE3 DDX3X ERN1 FTSJ1 HNRNPH3 HTR3A IL22RA1 LDAH LHCGR MAPKAPK2 MTERF3
RADX SERPINA6 SPAG7 STAT5B
